Set: CPC003 VCAP 24H-sulpiride-10.0
Species: Homo sapiens
Database: Enrichr library LINCS L1000 Chem Pert
Set type: genes differentially expressed after treatment with a drug or compound
Resource: https://clue.io/

Up-regulated or higher (146):
AASS, ABCC5, ABCC6, ACAA2, ADAT1, ADCY9, ANGEL2, ANK2, APOF, ARHGAP12, ARHGAP19, ARHGAP22, ARHGEF10, ARID4B, ARMH3, ASB4, ASMTL, ATN1, ATRAID, BEST2, BICD2, C6orf15, CAD, CAST, CDC42EP4,
CEP170, CEP76, CLOCK, CNPY3, COCH, COL4A3, COMMD8, COPA, CTRB2, CYP2C9, DHX9, DNMT1, DPF2, EPHA3, EPM2A, ESR1, ETAA1, FKBP1A, FZR1, GADD45B, GATA1, GFUS, GNA11, GPAA1, GTPBP8,
GUF1, H2AC16, H2BC8, HNRNPH2, HOMER2, HTR3A, IER3, IFNAR1, IFT74, IGHM, IL5RA, IMPG1, ITGA1, ITGA10, ITGA6, ITPR1, KCNK15, KDM4A, KDM5B, KERA, KHSRP, KIAA0509, KNG1, LAP3, LCN2,
LGI2, LGR4, LHCGR, LOC100499177, MACF1, MAMLD1, MBNL1, MDN1, MLNR, MMP2, MOG, MPP3, MSX1, MVB12B, MYO1F, NOX1, NPAS2, NPEPL1, NPHS1, NRP2, NRXN2, NUDT9, OSBPL7, P2RY13, P2RY2,
PATJ, PKLR, PLXNA1, POU4F2, PPBP, PPFIBP2, PPIA, PPIB, PPP2R5D, PRKCH, PRKX, PRPF18, PRR16, PRX, PSG3, PSMA7, PTMA, PUS7L, RAB11FIP2, REEP4, RIPOR1, RNF167, RPA1, RPL18, RREB1,
SFRP1, SOD2, SOX11, SPINK2, SRC, STK38, TAF6, TAFAZZIN, TAPBPL, TAX1BP1, TBC1D1, TBX10, TCP10L3, TCTN1, TEX41, TGM2, TM6SF1, TM9SF1, TOMM34, UGDH, VEGFA

Down-regulated or lower (66):
ABCF3, AFF1, ANKRD36BP2, APBA1, APC2, ATF7IP, ATP6V0A2, BMP10, BRD3, C1orf35, CAPRIN2, CCDC7, CCL5, CCNL1, CD47, CD86, CHKA, CHL1, CRLF2, CYP51A1, DHRS2, DNAJC12, DNAJC4, DOK4, DPYD,
DRD3, EHMT1, EPOR, ERG, ETV6, EXTL1, FAM163A, FGF2, G6PC2, GAR1, GARRE1, GNA15, GRB10, H4C4, HLA-DMA, IDUA, IGFBP1, IGFBP2, ILK, JADE2, KCNK10, KDR, LAMB4, LINC01565, NTRK2,
OPRM1, PDIA6, PLEKHJ1, PRB1, PRKACA, PUM2, RASA1, RETREG2, RREB1, SFN, SLC26A1, SPP1, TBP, TMT1A, YJU2, ZNF91
